# RIOK1

Organism: Homo sapiens
Source: Harmonizome dataset LINCS L1000 CMAP CRISPR Knockout Consensus Signatures
Set type: gene perturbation
Association: gene-gene associations by differential expression of gene A following perturbation of gene B
Measurement: gene expression by L1000 assay

RIO kinase 1. This gene includes two alternatively spliced transcript variants, which encode different isoforms. The function of this gene has not been determined. [provided by RefSeq, Jul 2008] (NCBI Entrez Gene Database, 83732)

Increased expression (249):
GNAS, PCNA, EMP1, TM4SF1, TENT5A, TGM2, S100A2, CYP4B1, DYNLL1, RNASE1, PLTP, COMT, HOPX, PCOLCE2, TCF4, GPX3, KRT6A, ALOX5AP, SELENOP, FABP4, PKM, ADH1B, AKR1C2, TIMP3, SMAD7,
PPIC, VSIG4, PLCB1, KRT13, PHACTR2, NME4, TSPAN7, SPARCL1, TSPAN13, RAB11A, PMP22, HACD1, ME2, CD9, GPRC5A, ADAMTS1, MECOM, KRT6B, TGFBR3, PGC, LPAR1, MALL, SPRY1, CHGB, CHRDL1,
TLN1, PPL, TNS1, CD163, FASN, CDS2, KIF5B, DDX3Y, AQP3, CES1, MS4A4A, IDH3B, ITM2A, PCBP4, LCP1, ADGRL2, A2M, LAMC2, SETBP1, IGFBP6, ACAT1, SERPINB2, C1QB, RPS4Y1, SFTPD,
PCCB, CCL18, CD34, RELN, PARVB, LIMCH1, HLX, SPRR3, RAPSN, CYTL1, ADIPOR2, SNRPB, ZMIZ1, G6PD, MFAP4, SORBS1, TCTA, CCND2, PCLAF, HSPB8, INPP4B, ATRN, ALDH3A1, NFATC3, REEP1,
CTSZ, MNAT1, PSMD10, ELN, NDRG4, ERMP1, FLRT3, FMOD, MEIS1, FOXD1, APMAP, MFAP5, ABCA8, CEACAM6, FASTKD5, SLC26A2, NFASC, FGF9, SPRR1B, CLIC5, IGFBP3, SLC1A3, C1S, ACKR1, CDK2AP1,
MS4A6A, FEZ1, CCL13, ZNF22, CYFIP1, ATP6V0E2, SRPX, GRIA2, SPP1, TLK2, TMX4, SSH1, SECISBP2L, TM2D3, AGAP1, CLEC3B, BTBD3, TEX2, ZNF281, B3GNT2, CHD7, UPK1B, MGP, BNIP3, PLS1,
SLC35G2, MYO5C, KDM5D, STK38L, CERS2, ZBTB16, ATRX, LMNA, RGL1, CDR2L, CTSG, HSD17B4, TNFAIP6, ANP32A, TUBB3, MEX3C, IGSF3, DCHS1, CALR, LOC283683, NPTN, NRN1, SLCO2B1, GNE, SLPI,
IL6, MYH11, KANK1, CFH, CDC42, QDPR, SERPING1, IL1RN, NPEPL1, TMEM230, SPAG6, RGS5, STK26, SOX11, SNAP25, FGFBP1, MAN1A1, GSTA4, SCD5, AQP1, SYNM, ARHGAP44, BCAP31, PCDH17, CREG1,
CD320, CD99, PLA2G2A, BCHE, TUBB4B, UXS1, SORBS3, BEX1, SCRG1, GCLM, AKR1C1, CYB5A, TPSAB1, KRT5, S100A9, NRCAM, AKAP8, MLLT11, ME1, TNFSF9, CD59, CLCA4, F8, MRGBP, COMMD10,
PRNP, MEF2D, PSMB5, APOLD1, GPD1L, SCGB1A1, SLCO4A1, COL4A1, LAMA5, GPC3, PTPRA, TSPYL4, ABCG1, CGRRF1, GYS1, KRT7, ELP1, PHYH, LUZP1, AQP4, CYP1A1, WWTR1, STOM, F13A1

Decreased expression (250):
VNN1, EIF5A, LYZ, TFF1, PDZK1IP1, DMTF1, CXCL9, ADD3, BIRC2, SERPINA1, PSAP, BIRC3, SPON2, ZNF721, CHST15, COG7, MARCKS, CX3CR1, FCN1, FBP1, AZGP1, MYBL1, IFI6, SMCO4, ATP2A3,
TXNIP, PPBP, RASGRP1, ROBO1, RCBTB2, NUSAP1, XIC, THBS1, EVI2A, WARS1, SCUBE2, LGALS2, LCN2, GBP1, CALB1, CASP1, COL11A1, MME, NLRP2, POU2AF1, CXCL12, AKR7A3, PLAAT4, RAP2A, LY75,
IFRD2, CTBP2, ASS1, OCRL, ZNF160, PLXNC1, SHTN1, THY1, HLA-DOB, NPIPB3, MMP9, CYBA, ACP3, CPE, TFF3, S100P, SULT1C2, RAI14, CLEC7A, SAT1, EPCAM, CDH1, ASRGL1, NQO2, GTF2H3,
PLAAT3, SDC1, MDK, P2RX5, ANPEP, LTB, OSR2, FMO1, CREB3L1, IER2, ALDOB, DUSP6, BHLHE41, DNMT3B, CA2, MCL1, WNT5A, NANOG, IL7R, GDF3, ITPR3, LRRC15, CDKN1A, RFNG, RGS10,
SNHG32, SLC4A4, FBXO21, IKBKE, IFI30, CXCL13, IDO1, H2AC6, FGL2, XPNPEP1, LOXL2, LGALS4, MAFB, CD3D, UCP2, GREB1, CYP1B1, ALOX5, HSD11B2, HNRNPH3, STEAP1, NPTX2, UBE2E3, SOCS1, ALDH2,
RRAS2, SULF1, SLC25A46, MLPH, PRR11, SH2B2, HELLS, CYBB, DIAPH2, MMP12, LY96, STAT1, UPP1, PF4, LCK, CEMIP, SLC7A7, POU5F1P3, CD2, HEXB, ENPEP, XBP1, TBC1D9, TFPI2, GPR137B,
ERLIN2, CCL5, RAB29, EGR3, ENOPH1, POU5F1B, PAK1, MUC5B, TCF7, STK10, PKIG, DIO1, MYOF, HAL, DLX5, DERA, PHTF2, GNPTAB, CAPG, CEBPB, SLC3A1, VCAM1, TADA2A, TKTL1, ABCA12,
LGALS13, CHST2, RCAN1, KYNU, NADK, IGFBP5, BPHL, ATF5, ABHD11, PLEKHA5, ARG1, OFD1, GZMA, NAV2, BHMT, HSPA6, GZMK, MYH10, COL10A1, SLC25A6, PLK1, NEAT1, CCR5, CARHSP1, LSM5,
ATP8B1, HMGN2, BRCA1, PLA2G7, CD86, CLDN3, HNMT, R3HDM4, DDIT3, DNAJA3, PHLDA1, TCIRG1, AP1M2, SGK1, SLAMF7, PCK2, TOX, NUPR1, PYGB, SNAI2, CD8A, SELENBP1, MSMB, SARS1, TBL1X,
HAUS2, VNN2, KCNK12, SP140L, TSPAN8, ZNF611, GDPD5, ISYNA1, TJP3, CHN2, AOC1, IL2RG, FXYD2, CD3E, ATP2B1, CIRBP, MYCL, KCNJ16, LEFTY1, CEBPG, ERI2, TUBB2A, CRISPLD2, CGA, SFRP1

Link: https://ncbi.nlm.nih.gov/gene/83732
